Organism: Homo sapiens
Source: Harmonizome dataset LINCS L1000 CMAP Chemical Perturbation Consensus Signatures
Set type: small molecule perturbation
Association: gene-small molecule associations by differential expression of gene following small molecule perturbation
Measurement: gene expression by L1000 assay

Increased expression (328):
RPS3A TRIM17 EML3 FAM153A CNMD LRPAP1 RPS14 CD8B NHERF4 RPS15A MYD88 HOXC5 ADAMTS13 HSD11B1 AMBP LGI2 ORM1 CLMN SERPINA4 FGB CYP4F2 FKBP6 COL2A1 COL9A3 MST1
PROC OPRD1 OSBPL2 PCDHGB5 PLEKHG3 KIR2DS4 HNF1A NENF GJC2 ABCC2 PPIEL HAO2 MTCH2 PRRX2 TMPRSS6 CAMKV HOXD9 PDE1B HAAO PIK3C2B ALB GABRA2 LMTK1 SEC61B PDIA2
GLYAT GALE SLC13A3 OSGIN1 C2orf72 CCDC9 COL4A5 ADM2 PPP1R1A EVX1 RNF185 NPY5R CHN2 COL4A6 ARVCF SMO RGS13 NDUFB8 APOH BAAT RPS15 ZGPAT SECTM1 CHRNA10 HOXD11
PSD SLC5A2 ERVMER34-1 EMILIN1 ATXN7L1 NSG1 ELAC2 B4GALNT1 LOXL3 ADGRG2 MCM3 IL18BP DDN F11 MEOX1 MEPE MLXIPL AFM ATP5F1E AQP9 TUT1 CLDN15 ARPC2 CTDSP2 PICK1
BMP6 ARHGAP4 GRK1 BARX1 ANPEP NR1I3 SLC15A1 MAD2L1BP H1-0 PRLH B4GALT2 SLC12A1 GIT1 PPFIA2 CLDN14 F2 SNAPC2 HOXC4 RPL30 LGALS8 MORN1 AQP2 GNAI2 ASGR1 CGB3
TWF2 GPR88 NXPH3 EGR4 CFHR5 FKBP2 HMX1 ITIH1 CYP4F3 MATN4 EPN1 SYT1 EIF4E2 ACR TM4SF4 NR3C1 GJB1 PYCR1 KIF26B PPP1R16B SIL1 N4BP2L2 ATP4B PCDHA9 MC4R
PTH1R DIDO1 BCL2L1 HGFAC PIGL R3HDM4 ZNF839 DUT ALOXE3 CHRNB2 TACO1 PAH PITX3 PDYN MYRF SLC34A1 PRKACB OPLAH SLC22A7 ATP5F1D CYP27B1 G6PC1 MMP14 OXCT2 CPN2
ZNF446 RPS6KA5 YIF1B GDF2 PAPSS1 MAP6D1 LBR THRB XPNPEP2 GRAP GADD45A PSMB2 GP9 NTSR1 GNB3 PARD6A KLRK1 SEMA6C TREH RPS21 CYP2D7 PDCD1 FMO1 GUK1 APOM
CYP2C9 AGPAT4 GSDMD RGS14 CHMP4A OGDHL A1CF CNTN1 GRAP2 CPNE7 FGF13 ITIH2 BUD23 SH2D1A APCS RPS13 GPD1 ALG5 AOC4P GLYR1 AQP7 FGL1 SH3GL3 BEST1 RBM38
HAL UGT2B15 PCDHB3 IDS CTDP1 NECAB2 ARFRP1 GPR162 ACTN2 ACAA2 PPP1R17 NDUFS3 BLCAP PLCB2 IPO8 PRDM12 PRKCB LINC01260 ECE2 IRX4 KRT83 FAM182A MAT1A EBLN2 BRME1
DRD2 FKBP14 PRM2 SLC11A2 AGXT CCDC40 SEC23A KPLCE U2AF1 DNM3 CLDN11 STK32B IGFALS STK11 CHMP6 PHYHIP SDK2 MRPS31 TREX2 COL17A1 FBXW7 ELOVL6 ETS1 APOC3 USP29
GALNT11 UBN1 TXNL4A COASY SGTA HOXC11 DOT1L CEBPE ZNF215 VRTN KCNMB2 NRIP2 POP4 CEND1 SOX3 BOK NAT8B ALDH8A1 RASAL1 KLRD1 CYTH3 KLK5 CBLIF LIPF SLC49A3
CHPF DKKL1 ACADS DUSP9 SLC2A8 CLCN7 PKMYT1 HNF4A CCN6 CRYBB1 NNAT CIB2 TEX10 ANXA13 DPP6 IDH3B TRMT61A TIMM22 PPCS EXOSC8 ESRRA NDUFA6 IGF1 MRPL46 LGALS14
RPS6KB2 INTS5 CRTC1

Decreased expression (241):
STAC, ASTN2, TENM4, ZNF23, SERPINB1, HLA-DPA1, UST, DENND2B, KCNK3, ANOS1, HLA-DRA, PSG7, RNASE6, TMLHE, ERO1A, BRINP2, PPFIBP2, CD86, HEG1, ANKRD13C-DT, ATP2C2, RRAD, TLR5, EXD2, FIG4,
SCRN3, HMHB1, SLC9A7, COL4A1, KCNQ1, RET, CYBB, APAF1, DDX60, CLIP1, CPLANE1, CEACAM6, DOP1B, PTEN, MSH6, HLA-DMA, KRT38, ZFP2, COL4A3, SNX24, CNGA3, CDKL3, AHCYL2, ACKR2, PGLS,
DUOX1, RRAGB, CWC25, DMD, KCNJ14, LY86, RGS5, SFTPD, MGST2, C1QB, XYLT1, PIP4K2B, RBMS3, TRIM16, CYP11B1, PRKN, HLA-DQA1, LAMP3, OLFML2A, ATG10, BCL2, LPAR3, ACTA2, PER3, FOXE1,
PEX6, RABGAP1, CEP83, FLT3, PAMR1, SSPN, ZNF85, HK2, CXCR4, CD74, ABCA11P, PLP2, SATB1, MORC4, HLCS, RECK, NTRK2, IRF8, CHGA, ATP2B4, ZSCAN18, CCDC68, TEX41, KAT8, ZCCHC2,
GEMIN8, HLA-DRB6, RBM47, CLCA4, DDR2, NR3C2, PNPLA4, ORC2, AQP4, FPGT, FCGBP, PCYOX1, TCEAL4, HLA-DQB2, PRKCI, DEPP1, JRKL, LTBP2, ZFY, DCAF17, EMP2, LINC01963, PBX3, SPACA9, GABRG3,
FAM168A, ZNF93, CNPY3, CAND2, APPL1, CYFIP1, ZBTB43, SCPEP1, USP24, RHCG, MBIP, PHF3, C1QA, C8orf33, CXCL9, MYL9, PSG4, TBX6, SOAT1, CNN3, DLG5, KLF9, ZNF43, SIGLEC8, LPAR6,
CCDC22, B3GALNT1, TAGLN, PLA2G3, IGLL1, HSF2, TOMM20, ASAP3, PMP2, ZNF639, BANK1, CER1, CDC42EP4, LXN, NUP205, ACADL, SLC25A36, FGF12, ANXA6, ARMCX4, DYNC2LI1, RAB8A, CFAP74, LDAF1, RRN3,
TADA3, ANKRD26, PSG9, DRC8, PHLPP2, RNASET2, ADGRF5, CCDC7, PLAAT2, CD207, ZNF14, POMT1, CFDP1, ARHGAP12, CEP70, OXCT1, ARMCX1, PHF11, ACACA, CHGB, TIMP3, VGLL3, OR2B2, IGBP1, NUPR1,
CRNN, LUZP2, VPS13D, PARD3, HHEX, BMPR1B, GABRA3, ITPR2, GLRB, LINC01278, LRRC8B, LRRC8E, VEGFA, CYP11A1, SOCS1, NRCAM, FCER2, SMURF1, MAGI2, CD302, PPP3CC, AP3B2, ZNF197, PIGR, KLHL26,
SCN10A, MUC1, LIMCH1, FTSJ1, NISCH, SPARCL1, NAA15, MAN2B2, MYOF, TRAF3IP2, PIBF1, ARHGEF18, NF1, ASTN1, MAP3K5, AHR

Gene set: BRD-K50129495
